# ULK-101_CHP-212

Organism: Homo sapiens
Source: Harmonizome dataset Tahoe Therapeutics Tahoe 100M Perturbation Atlas
Set type: drug perturbation
Association: gene-drug perturbation associations by differential expression of gene following drug perturbation
Measurement: gene expression by RNA-seq

ULK-101 perturbation in CHP-212 cell line (Tahoe Therapeutics)

Increased expression (100):
- VCL (vinculin)
- FMN1 (formin 1)
- AKAP12 (A-kinase anchoring protein 12)
- ZSWIM6 (zinc finger SWIM-type containing 6)
- VMP1 (vacuole membrane protein 1)
- NFAT5 (nuclear factor of activated T cells 5)
- TLE4 (TLE family member 4, transcriptional corepressor)
- FNDC3A (fibronectin type III domain containing 3A)
- LGR5 (leucine rich repeat containing G protein-coupled receptor 5)
- CEMIP (cell migration inducing hyaluronidase 1)
- TPST1 (tyrosylprotein sulfotransferase 1)
- SLIT2 (slit guidance ligand 2)
- HSP90B1 (heat shock protein 90 beta family member 1)
- COL4A1 (collagen type IV alpha 1 chain)
- DPH6 (diphthamine biosynthesis 6)
- NR4A3 (nuclear receptor subfamily 4 group A member 3)
- DGKH (diacylglycerol kinase eta)
- HOMER1 (homer scaffold protein 1)
- FAM107B (family with sequence similarity 107 member B)
- FRMD4A (FERM domain containing 4A)
- PITPNC1 (phosphatidylinositol transfer protein cytoplasmic 1)
- CHD9 (chromodomain helicase DNA binding protein 9)
- HIVEP2 (HIVEP zinc finger 2)
- EXT1 (exostosin glycosyltransferase 1)
- TIMP3 (TIMP metallopeptidase inhibitor 3)
- INTS6 (integrator complex subunit 6)
- SIK2 (salt inducible kinase 2)
- EGR1 (early growth response 1)
- ARID5B (AT-rich interaction domain 5B)
- ARID4B (AT-rich interaction domain 4B)
- SPAG9 (sperm associated antigen 9)
- SEC31A (SEC31 homolog A, COPII component)
- TRIO (trio Rho guanine nucleotide exchange factor)
- MYO1E (myosin IE)
- ANTXR1 (ANTXR cell adhesion molecule 1)
- UBAP2 (ubiquitin associated protein 2)
- ARIH1 (ariadne RBR E3 ubiquitin protein ligase 1)
- NFKB1 (nuclear factor kappa B subunit 1)
- PLAT (plasminogen activator, tissue type)
- MACF1 (microtubule actin crosslinking factor 1)
- ARHGAP9 (Rho GTPase activating protein 9)
- PLPP1 (phospholipid phosphatase 1)
- GLCCI1 (glucocorticoid induced 1)
- SLITRK6 (SLIT and NTRK like family member 6)
- PTPRM (protein tyrosine phosphatase receptor type M)
- FLNB (filamin B)
- PALLD (palladin, cytoskeletal associated protein)
- HELZ (helicase with zinc finger)
- FLT1 (fms related receptor tyrosine kinase 1)
- GPBP1 (GC-rich promoter binding protein 1)
- REL (REL proto-oncogene, NF-kB subunit)
- RASSF8 (Ras association domain family member 8)
- PCBP2 (poly(rC) binding protein 2)
- COL4A5 (collagen type IV alpha 5 chain)
- AHR (aryl hydrocarbon receptor)
- NPM1 (nucleophosmin 1)
- FERMT2 (FERM domain containing kindlin 2)
- MBNL2 (muscleblind like splicing regulator 2)
- PTPRE (protein tyrosine phosphatase receptor type E)
- MMAB (metabolism of cobalamin associated B)
- LIMA1 (LIM domain and actin binding 1)
- ADAMTS1 (ADAM metallopeptidase with thrombospondin type 1 motif 1)
- EXOC4 (exocyst complex component 4)
- PTEN (phosphatase and tensin homolog)
- SF3B1 (splicing factor 3b subunit 1)
- LPP (LIM domain containing preferred translocation partner in lipoma)
- MCL1 (MCL1 apoptosis regulator, BCL2 family member)
- ZFAND3 (zinc finger AN1-type containing 3)
- FNIP1 (folliculin interacting protein 1)
- APLP2 (amyloid beta precursor like protein 2)
- TENM3 (teneurin transmembrane protein 3)
- MBTD1 (mbt domain containing 1)
- STAT3 (signal transducer and activator of transcription 3)
- RARA (retinoic acid receptor alpha)
- TOR1AIP2 (torsin 1A interacting protein 2)
- ITGA1 (integrin subunit alpha 1)
- SIK3 (SIK family kinase 3)
- B2M (beta-2-microglobulin)
- IGFBP5 (insulin like growth factor binding protein 5)
- PCBP3 (poly(rC) binding protein 3)
- SOD2 (superoxide dismutase 2)
- TBL1X (transducin beta like 1 X-linked)
- NBEAL1 (neurobeachin like 1)
- NPAS2 (neuronal PAS domain protein 2)
- SETX (senataxin)
- CA12 (carbonic anhydrase 12)
- PACS1 (phosphofurin acidic cluster sorting protein 1)
- PALM2AKAP2 (PALM2 and AKAP2 fusion)
- CTNND1 (catenin delta 1)
- LIMCH1 (LIM and calponin homology domains 1)
- TCF7L2 (transcription factor 7 like 2)
- PRKAR1A (protein kinase cAMP-dependent type I regulatory subunit alpha)
- KTN1 (kinectin 1)
- ASL (argininosuccinate lyase)
- PPFIA1 (PPFI scaffold protein A1)
- PARD3 (par-3 family cell polarity regulator)
- PTPN12 (protein tyrosine phosphatase non-receptor type 12)
- BMPR2 (bone morphogenetic protein receptor type 2)
- SEC24D (SEC24 homolog D, COPII component)
- COL4A2 (collagen type IV alpha 2 chain)

Decreased expression (100):
- IGF2 (insulin like growth factor 2)
- DDX1 (DEAD-box helicase 1)
- PTMA (prothymosin alpha)
- GAPDH (glyceraldehyde-3-phosphate dehydrogenase)
- RPL35A (ribosomal protein L35a)
- RPL34 (ribosomal protein L34)
- RPS6 (ribosomal protein S6)
- NUCKS1 (nuclear casein kinase and cyclin dependent kinase substrate 1)
- COL1A1 (collagen type I alpha 1 chain)
- SYT1 (synaptotagmin 1)
- H3-3B (H3.3 histone B)
- TPT1 (tumor protein, translationally-controlled 1)
- RPL26 (ribosomal protein L26)
- MAP1B (microtubule associated protein 1B)
- RPL19 (ribosomal protein L19)
- RPLP1 (ribosomal protein lateral stalk subunit P1)
- TMSB10 (thymosin beta 10)
- RPL38 (ribosomal protein L38)
- RPL9 (ribosomal protein L9)
- HSP90AA1 (heat shock protein 90 alpha family class A member 1)
- RPL23 (ribosomal protein L23)
- RPL32 (ribosomal protein L32)
- PRRC2C (proline rich coiled-coil 2C)
- RPS8 (ribosomal protein S8)
- VIM (vimentin)
- ROBO2 (roundabout guidance receptor 2)
- TAF1D (TATA-box binding protein associated factor, RNA polymerase I subunit D)
- SPARC (secreted protein acidic and cysteine rich)
- TRIB2 (tribbles pseudokinase 2)
- S100A6 (S100 calcium binding protein A6)
- PCDH9 (protocadherin 9)
- COL3A1 (collagen type III alpha 1 chain)
- S100A9 (S100 calcium binding protein A9)
- RPL37A (ribosomal protein L37a)
- GOLGA4 (golgin A4)
- TBX2 (T-box transcription factor 2)
- FTL (ferritin light chain)
- EIF1 (eukaryotic translation initiation factor 1)
- RPLP0 (ribosomal protein lateral stalk subunit P0)
- UBE2E2 (ubiquitin conjugating enzyme E2 E2)
- EIF4A1 (eukaryotic translation initiation factor 4A1)
- ZMYM2 (zinc finger MYM-type containing 2)
- PRKCA (protein kinase C alpha)
- ZNF804A (zinc finger protein 804A)
- RSL1D1 (ribosomal L1 domain containing 1)
- MTDH (metadherin)
- ATRX (ATRX chromatin remodeler)
- RPL11 (ribosomal protein L11)
- RBM20 (RNA binding motif protein 20)
- TOMM20 (translocase of outer mitochondrial membrane 20)
- RPS12 (ribosomal protein S12)
- CCDC47 (coiled-coil domain containing 47)
- RBMS3 (RNA binding motif single stranded interacting protein 3)
- CLTC (clathrin heavy chain)
- RPS11 (ribosomal protein S11)
- RPS21 (ribosomal protein S21)
- ZFP36L1 (ZFP36 like 1 zinc finger CCCH-type)
- ZNF292 (zinc finger protein 292)
- HSPA5 (heat shock protein family A (Hsp70) member 5)
- PABPN1 (poly(A) binding protein nuclear 1)
- RBM25 (RNA binding motif protein 25)
- HMGA1 (high mobility group AT-hook 1)
- DDX17 (DEAD-box helicase 17)
- RPL36 (ribosomal protein L36)
- RPL30 (ribosomal protein L30)
- RPL31 (ribosomal protein L31)
- ARID1B (AT-rich interaction domain 1B)
- NF1 (neurofibromin 1)
- VDAC1 (voltage dependent anion channel 1)
- WIPF2 (WAS/WASL interacting protein family member 2)
- KPNB1 (karyopherin subunit beta 1)
- RPL27 (ribosomal protein L27)
- MARCKS (myristoylated alanine rich protein kinase C substrate)
- NPEPPS (aminopeptidase puromycin sensitive)
- EIF5B (eukaryotic translation initiation factor 5B)
- CDH2 (cadherin 2)
- CDK6 (cyclin dependent kinase 6)
- RPS24 (ribosomal protein S24)
- RPLP2 (ribosomal protein lateral stalk subunit P2)
- RPL7A (ribosomal protein L7a)
- CADM2 (cell adhesion molecule 2)
- MAP4 (microtubule associated protein 4)
- PFN1 (profilin 1)
- DDX5 (DEAD-box helicase 5)
- NAP1L1 (nucleosome assembly protein 1 like 1)
- SERF2 (small EDRK-rich factor 2)
- RAB7A (RAB7A, member RAS oncogene family)
- NCOR1 (nuclear receptor corepressor 1)
- MYO1D (myosin ID)
- SLC25A37 (solute carrier family 25 member 37)
- RPL13A (ribosomal protein L13a)
- BPTF (bromodomain PHD finger transcription factor)
- HNRNPM (heterogeneous nuclear ribonucleoprotein M)
- PDE4D (phosphodiesterase 4D)
- NKTR (natural killer cell triggering receptor)
- HDAC9 (histone deacetylase 9)
- ENAH (ENAH actin regulator)
- WSB1 (WD repeat and SOCS box containing 1)
- GNAS (GNAS complex locus)
- HMGB2 (high mobility group box 2)
